Organism: Homo sapiens
Source: Harmonizome dataset LINCS L1000 CMAP Signatures of Differentially Expressed Genes for Small Molecules
Set type: small molecule perturbation
Association: gene-small molecule associations by differential expression of gene following small molecule perturbation
Measurement: gene expression by L1000 assay

Increased expression (54):
1060P11.3, ACSL5, ADGRL2, ADIRF, ALOX5AP, AR, ATP6V0E2, BCL2A1, BIN1, BLNK, C3, CD300A, CD93, CDH11, COL11A1, CRYAB, EML3, ESR1, EVL, FCGBP, FHL1, FOLR1, FPR1, GALNT3, GCLC,
GJA1, GOLGA8B, GPM6B, GPR183, HBEGF, IGF1, JAM2, LGALS4, LIF, LY96, MXRA5, MYRF, OBSL1, OLFM4, PCGF2, PLS1, PPARD, PTX3, RARRES2, REG1A, RGS1, RGS5, RNASET2, RPS4Y1, SPON1,
SRGN, VCAM1, ZNF586, ZSCAN18

Decreased expression (79):
ADCY1, ADI1, ANXA1, APOBEC3B, AQP3, ASPM, ATP2A3, AURKA, BIRC2, BTG1, C6orf62, CAMK2N1, CAV1, CAV2, CCNB2, CCNF, CCNG2, CDC20, CDC25B, CDCA3, CENPA, CENPF, CLCA2, CRYBG1, CRYM,
CSGALNACT1, CSRP1, DAAM1, DLGAP5, EGFR, EPAS1, FBXO21, FN1, FST, GADD45B, GPSM2, H1-10, HMG20B, HMMR, IGF1R, IGFBP5, JADE2, JUP, KIF20A, KPNA2, KRT14, KRT17, LTBP1, MAOA, MBNL2,
MGLL, MSMB, MTSS1, MYBL1, MYOF, NEK2, NIBAN1, NR1D2, NUSAP1, PDLIM5, PLK1, PLPP3, PSIP1, PTTG1, SGK1, SLC38A2, SMC4, TAGLN2, TIPARP, TMPO, TMSB15A, TOP2A, TPM1, TPX2, TRIM29,
TUBB2A, TUBB4B, UBE2C, YBX3

Set: BRD-K72414522_AZD-5438_BT20_24_h_1.11_um
